Gene list: K562 TUBASTATIN A HCL 10NM 24H
Species: Homo sapiens
Database: Enrichr library Sciplex Drug Perturbation Signatures 2025
Set type: genes differentially expressed after treatment with a drug or compound
Resource: https://jaspar.elixir.no/

Up-regulated or higher (499):
EXOSC4, CCT5, CEP192, PIEZO1, SLC3A2, FBXL17, ZBTB11, COA1, ACTR3, RPS6KA3, UQCRH, KAT2B, SCAF11, MBOAT7, PPIB, ARPC2, ANKRD11, STXBP5, CPEB3, LOC112694756, SLC24A4, ZNF431, BOD1L1, MRRF, DDIT3,
BCR, CCSAP, SEC61B, HSP90B1, STIM1, CD2AP, ACTR2, NFATC3, KLF16, GSR, HBE1, METAP1, RAD23B, RPS24, ZNF33A, DHDDS, UAP1, CDK6, ODF2, SLC7A11, POLR1B, EP300, NUP188, LPIN1, COX7C,
PLD3, SLC39A10, TSG101, USP48, DEPDC5, ZNF736, COMMD1, WDR12, RPS14, RPS13, CDC14A, PPP6R3, ACBD6, RRAS2, DYNC1LI2, BLVRB, HIRA, BSDC1, PRKCSH, KNOP1, CMC4, WNT5B, ERBIN, TLK1, SLC11A2,
PICALM, RPL31, MUSK, FBXW8, ANKRD17, CDC73, SPPL2A, VAPA, USP34, RPL32, CLTC, UBE2Q2, PHC3, LIMK1, GPAT3, NIBAN1, MLEC, USP28, PPM1G, RPL10A, PITRM1, RCSD1, RBMX, STX12, HM13,
YIF1B, OPA3, P4HA1, SIK3, RNGTT, RPL23, NIPSNAP2, CYRIB, LCOR, KMT2E, ADGRE2, TNFRSF1B, LMAN1, TRRAP, GPC6, ZMYM4, GOLGA3, SRMS, FBXO34, WDR82, ACTG1, HNRNPM, PPP1R9B, NUCKS1, CR1L,
DHRS3, INTS7, MLLT10, N4BP1, PFN1, ATP11B, SNRNP40, RACK1, NEBL, NUDT19, CLINT1, SCAI, ITGB3BP, CALM2, PKP4, PCDH9, VAV1, TMEM245, MFSD11, SEC22A, TFCP2, STK17B, GOLGA4, CADM2, FBXW11,
EEF1A1, TCF12, SIL1, DARS1, ZMYND8, CDK5RAP2, PDCD11, BTBD9, SRSF2, IKBKB, ACER3, LIMS1, VWDE, HAT1, CHD1L, VKORC1L1, HNRNPLL, RPL35A, TMEM41B, SCMH1, BUB1, MTO1, HMGA1, MTOR, GBE1,
ADNP, TANGO2, ZNF3, EXPH5, FARS2, TIMP1, GDNF, PARD3, UGGT1, ATG7, FAM76B, SLC25A1, MRTO4, SLC25A21, ATF7IP2, PMEPA1, RPS18, PPM1E, RAB10, MTHFR, GPR107, TBC1D5, ST7L, RUNX1, SAMSN1,
JARID2, SORT1, RAD51B, IBTK, RNF38, CHST11, ACBD3, MDM4, RTN4, SFMBT2, KEL, MYO1D, MARK2, ELL2, ANKRD28, SEL1L3, PHLPP1, PTGES2, EXOC6, STX2, ZYG11B, PHIP, YARS1, TEX15, LCLAT1,
DCP1A, TUBGCP4, MED14, APBA2, TYW1, PEX7, CALR, KCNH2, MACROH2A1, ZBTB20, P2RX1, PPP4R2, SLC2A3, PPIL2, GPATCH1, FHIT, PAIP2, PRKCQ, SLC25A37, ZNF100, GALNT5, WDFY3, HLCS, TOP2A, E2F3,
DHX9, EGLN1, LRRC8B, RB1CC1, MEF2A, ALG3, BPTF, MED13L, HBG2, NDUFA10, RNF111, NOL10, PACSIN2, CARS1, CFLAR, PTAR1, IMMP2L, LIN54, PPA2, PRPSAP2, NEDD4, BRCA1, ARHGEF11, GEN1, PRIM2,
MAP4K3, PUM3, WDR70, CNTRL, LDAH, FXYD5, DDOST, CENPF, ITM2B, MAP3K5, PUM2, ATP5PB, ATP6V0A1, ADAMTS14, RTN3, KANSL2, FANCL, ANO10, SPNS1, FBXL13, GAB2, CALU, ZBTB43, YWHAE, RNF138,
IGF2R, ACVR1, DDX39A, POM121C, PLBD2, FANCC, SRBD1, LARS2, SLC25A26, SPTA1, CALN1, RPL6, RPLP1, BBLN, YWHAQ, MEIOB, COX4I1, DST, FAM184A, CCT4, SNX4, FGF13, H1-2, ADGRV1, PRKCB,
TVP23B, DENND4A, PNISR, ECSIT, KDM6A, DNAJC3, MEIS1, CLYBL, ADARB1, FBH1, COX5B, ECD, LUC7L, CCT7, ADAMTS3, SEPTIN6, STAT3, TMEM168, BMS1, LMBRD2, GNGT1, CASS4, ERI3, PRKAR2B, SQSTM1,
HOOK2, CAMTA1, BCL2L1, CDKAL1, TALDO1, CAPN5, SRRM1, NOTCH1, PRKN, FNDC3B, TATDN1, CLCN3, TUBA1B, YIPF4, PDIA3, PLEKHA2, FAM222B, CDC27, N4BP2, RAB3GAP2, NOP58, TMOD3, GSK3B, DMWD, ATP1B3,
PTCD3, ETFDH, NCOA1, POLR2L, CBFA2T3, PIK3CB, MPHOSPH9, RAPGEF1, BCL2L13, R3HDM1, NDUFA8, TAF1, YPEL3, AGK, TYK2, HSPA5, ARHGAP21, NUP98, SOAT2, SNX8, RNF217, BIRC6, RAB6A, TRIM37, BRD10,
MAN1A1, GAPDH, NR3C1, REDIC1, ATP5F1A, SEC13, FAM120B, QKI, SMAP2, CASP8AP2, CARNMT1, ATP9B, MORF4L1, ZFAND6, PSMD8, DBI, PISD, ARHGAP42, PLIN3, ZNF586, FAT1, SAPCD2, CD46, MARCHF3, FBXO11,
SHLD2, RPS4X, NAA25, XPO5, CNOT10, DNAJC6, INTS6, HIPK2, CPPED1, MCU, KAT6B, GYPE, PTBP2, CDC42, DENR, AKR7A2, PDE7A, KDM4C, QTMAN, UPF2, GCN1, ZNF326, DYM, PPP2R5C, OAZ1,
RYBP, AFG1L, ZNF714, GOLGA2, BAZ1A, ZNF397, RHAG, DENND4C, TTBK2, SETD2, GTF3C1, MOV10, SZT2, CD52, ATP11C, TPI1, GRIN2D, PSMF1, PCSK6, CDCP1, BRIP1, AMBRA1, CNKSR3, B4GALT5, PWWP2A,
CENPE, NAMPT, SSR1, NSUN6, TET2, DMXL1, RBBP5, KLHDC10, GFOD1, UBB, PROS1, TMPO, ARPC1B, ARFGEF1, ATL2, OCIAD1, GTF2A1, EEF2K, HIBADH, RPL27A, CDC16, TRA2A, NF1, HBZ

Down-regulated or lower (500):
ABCA7, ABCC1, ABCC4, ABCC5, ABCF1, ABHD2, ABHD5, ACACA, ACSL3, ACSS2, ACTR6, ACYP2, ADAM10, AFF1, AFG3L2, AGFG1, AGO1, AGPAT5, AHCYL2, AIG1, AK1, ANAPC1, ANGPT1, ANK1, ANKIB1,
ANKRD13C, ANTXR2, AP3D1, API5, ARFGEF2, ARFIP1, ARHGAP17, ARHGAP18, ARIH1, ARL15, ASXL2, ATAD3A, ATP11A, ATP13A3, ATP5MC3, ATRN, ATXN10, AVL9, AZIN1, BCAT1, BCAT2, BCL7A, BCOR, BFAR, BMAL2,
BMPR1A, BRAF, BRWD1, C2CD3, CA8, CAMK2G, CAVIN1, CBFA2T2, CBFB, CBX1, CBX5, CCDC47, CCDC57, CDC42BPA, CDIN1, CELF2, CENPP, CEP162, CEP350, CEP57, CFAP161, CFDP1, CHD4, CHD7, CHML,
CIZ1, CLASP1, CLCN7, CLIP1, CMBL, CMC1, CNOT1, CNOT4, CNTNAP2, COLGALT1, COMMD10, COPA, CPED1, CREB5, CRKL, CRPPA, CSTPP1, CUL4A, CWF19L2, CYBA, DAND5, DCAF7, DCAKD, DDHD1, DDI2,
DDX39B, DENND1A, DGCR2, DHX15, DIAPH1, DIP2A, DIP2B, DLG1, DMTF1, DNAJC2, DNAJC5, DNAJC9, DNPEP, DOCK11, DYNC2I1, ECHDC1, EEF2, EEFSEC, EFTUD2, EIF2S3, EIF3H, EIF3J, EIF5AL1, EIF5B, ELP2,
EMC8, ENO1, EPB41, EPS15, ETNK1, ETV6, EWSR1, EXOC6B, EXT1, FAM117A, FAM13B, FAM193B, FANCA, FANCD2, FBXL18, FBXO28, FDPS, FLNA, FLNB, FLYWCH1, FNBP4, FOXJ3, FOXO3, FOXP1, FTH1,
FUBP3, FYB1, FYN, G3BP1, GALNT1, GALNT2, GARRE1, GATAD2A, GFOD2, GFPT1, GIGYF2, GIPC1, GIT2, GLB1, GLCCI1, GLYR1, GMDS, GNA12, GNAQ, GNPDA1, GOLIM4, GPC5, GPHN, GRID1, GSE1,
GSPT1, GSTP1, GTF2E2, GTF2I, H2AC6, HADHA, HDAC1, HEATR1, HELLS, HIP1, HMOX2, HNRNPA1, HNRNPA2B1, HNRNPF, HNRNPR, HOMER1, HS3ST3A1, HSP90AA1, IGF2BP2, IL16, ILF3, IMMT, INTS8, INTS9, INVS,
IPO7, IPO9, IQGAP1, ITFG1, KANK2, KCNQ5, KDELR2, KDM3B, KDM5B, KIF13A, KIF21A, KLHDC4, KLHL22, KMT2A, KMT2C, KNL1, KPNB1, LARP4B, LBR, LDLR, LMBR1, LRP12, LSM14A, LTBP4, LUZP1,
LYPLA1, MACF1, MACROD1, MAGT1, MAML2, MAP3K20, MAP3K3, MAZ, MBNL1, MCCC1, MCM10, MEF2C, MEIS2, METTL8, MFHAS1, MGRN1, MIB1, MITF, MKI67, MND1, MORC3, MOSMO, MRPS18B, MSI2, MTCH2,
MTCL1, MTDH, MTFR1, MTG2, MTR, MYCBP2, MYO18A, MYO18B, NAA35, NACC2, NAP1L1, NAPEPLD, NCAPG2, NCOA2, NCOR1, NFAT5, NMT2, NR6A1, NRDC, NRF1, NSD1, NUDT5, NUP155, NUP160, NUP205,
NUP210, NUP214, NVL, OGDH, ORC3, OSBPL3, OXNAD1, P3H1, P4HB, PAAF1, PABPC1, PABPC4, PACS1, PAN3, PAXBP1, PCM1, PDIA5, PDS5A, PHACTR4, PHTF2, PHYKPL, PI4KA, PIP4K2A, PIP5K1A, PKN2,
PKN3, PKNOX1, POLK, POU2F1, PPIG, PPIP5K2, PPP1R12A, PPP2R5A, PPP2R5E, PPP4R1, PPP6R2, PRAME, PRELID2, PRIM1, PRKCA, PRKD2, PRKDC, PRPF40A, PRRC2B, PRRC2C, PSMA1, PSMD5, PTGES3, PTPN2, PTPRS,
PUM1, PUS7L, RAD21, RAD23A, RAPGEF2, RBL1, RBSN, RDX, RERE, REV3L, RFC2, RFWD3, RHOBTB3, RHOH, RLF, RMND5B, RNASE3, RNF115, RNF121, ROCK1, ROCK2, RORA, RPL19, RPL22, RPL28,
RPL30, RPS17, RPS2, RPS21, RSF1, RSL24D1, RSRC1, SAMD4A, SAP130, SBF2, SCARB1, SCFD2, SCG3, SCLT1, SCN9A, SDF4, SEC16A, SEC31A, SEC61A1, SEMA3A, SEPTIN9, SERBP1, SERINC5, SERPINA2, SET,
SF3A3, SFPQ, SFTPA2, SGMS1, SHPRH, SHTN1, SINHCAF, SKIC3, SLC19A1, SLC20A2, SLC25A2, SLC25A33, SLC25A42, SLC25A5, SLC38A1, SLC38A10, SLC6A4, SLCO2B1, SLF2, SMAD6, SMCHD1, SMIM44, SMURF1, SPIRE1, SPRED2,
SPTLC2, SRPK2, SRSF3, ST3GAL2, STK40, STON2, SUFU, TACC1, TAF15, TAF1D, TAF2, TAF3, TAOK1, TASOR2, TBC1D22B, TBC1D8, TEAD1, TFDP2, TGFB1, TGOLN2, THUMPD1, TJP1, TKT, TLN1, TMEM135,
TMEM161A, TMEM164, TMEM165, TNIK, TNKS2, TNPO1, TNPO2, TOMM20, TP53BP1, TPR, TRIM56, TRPM7, TRUB2, TUT4, TWSG1, TXLNG, UBAC2, UBE2L3, UBE2R2, UBE3D, UBE4B, UBL4A, UBR5, UBTF, UBXN4,
UCK2, UFD1, UIMC1, UNC13B, UPF1, UROD, USP20, USP25, USP32, USP33, USP47, UTP4, VARS1, VCF1, VCL, VPS13C, VPS8, VTA1, WNK1, WT1, WWP2, XIAP, XPNPEP3, XPR1, XRCC5,
XRCC6, XRRA1, YTHDC2, YWHAZ, YY1AP1, ZC3HC1, ZCCHC10, ZCCHC14, ZEB2, ZFAND3, ZFP36L1, ZFPM2, ZFYVE28, ZMYND11, ZNF121, ZNF148, ZNF276, ZNF292, ZNF367, ZNF496, ZNF566, ZNF621, ZNF638, ZNHIT6, ZRANB2
